Set: Sea Water In-Vitro In-Vivo GSE143378 1
Species: Mus musculus
Database: Enrichr library RNAseq Automatic GEO Signatures Mouse
Study: GSE143378
Set type: genes differentially expressed between conditions of a GEO RNA-seq study

Up-regulated or higher (250):
2310022A10Rik Abca12 Acp3 Actn4 AI661453 Aim2 Ak2 Alpk1 Angptl3 Ankrd52 Ano9 Apaf1 Areg Arg2 Arhgdia Arih2 Armh3 Atn1 Atp6v0a1 B4galt1 Baiap2l1 Baz2a Bicra Bmper Bpgm
Brd4 Btnl4 Camk2d Casz1 Ccdc116 Ccdc30 Ccdc88c Cd38 Cdc25a Cdc42se1 Cdk11b Cdk12 Cdk18 Ceacam1 Cebpb Cgn Chd9 Chmp1b Clca4b Coro2a Crybg2 Ctla2a D5Ertd579e Daglb Dclre1b
Dcp2 Dhcr24 Dmbt1 Dnah17 Dnm2 Dolpp1 Dot1l Duoxa1 Efhd2 Eid3 Eif2s2 Elf3 Ell Ermp1 Errfi1 F2rl2 Fbxo34 Fbxw10 Fdft1 Fhip2b Fmn1 Frrs1 Gak Gan Gatad2a
Gm12219 Gm12251 Gm12346 Gm12424 Gm15542 Gm17082 Gm20521 Gm29036 Gm43213 Gm43967 Gng12 Gp1bb Gpr160 H2-Q4 Hk2 Hmgcr Hnrnpd Hnrnpl Hs6st1 Hsd11b2 Ifnlr1 Igsf5 Iho1 Ildr1 Itga3
Jup Kazn Kdm3b Kdm6b Kdm7a Kif13b Kif21b Kmt2d Lcor Ldlr Lin54 Lmtk2 Lrrc1 Lss Ly6g Mall Map2k3 Mapk13 Mark2 Mbd2 Mbd6 Med15 Mgat4b Micall2 Midn
Mkrn2os Ms4a18 Ms4a8a Muc13 Muc3a Myo15b Myo18a Myo1d Naip3 Naip5 Naip6 Ncstn Ndst1 Neurl3 Nf2 Nfil3 Nhsl3 Nr1h4 Olr1 Osbpl7 Otud7b Pard6b Parp4 Pde9a Pdgfa
Pdss1 Per1 Pgd Pgs1 Pitpna Pkp2 Pla2g4e Pmaip1 Ppard Ppargc1b Ppip5k1 Ppp4r1 Prdm9 Proser1 Prrg4 Ptpn23 Pxn R3hdm4 Rac1 Ranbp17 Rap1b Raph1 Rars1 Rbm47 Rdh16
Recql5 Reep3 Reg3a Reg3b Reg3d Reg3g Rhpn2 Rassf4 Rnf19b Rock2 RP23-145I16.3 RP24-560O24.2 Rps12l1 Rps6ka4 Rrbp1 S100a11 Saa3 Sack1f Sbno2 Scaf4 Scamp2 Septin5 Setd1b Skil Gda
Slc35g1 Slc66a3 Smad1 Smurf1 Soat2 Xdh Sowahb Specc1 Sppl2a Srcap Srebf2 Srrm1 Ssh3 St14 Stat3 Steap4 Stk40 Stx3 Sulf2 Taok3 Tax1bp1 Tcf7l2 Tet3 Tgfa Tjp3
Tle4 Tmcc3 Tmem150b Tmem54 Tnf Tnik Trafd1 Trim26 Trim27 Trim40 Tsc22d4 Ttc22 Tut7 Unc5b Usp43 Wasf2 Wasl Whamm Wwc1 Xpnpep1 Ythdc2 Zc3h12a Zc3h3 Zc3h7a Zfp385b

Down-regulated or lower (250):
A4gnt, Abcg5, Abcg8, Abhd14a, Abo, Acyp1, Adamts16, Afm, Ahsa1, Ang, Angptl6, Ano1, Aplnr, Aqp1, Arhgef10, Armcx2, Armcx3, Armcx6, Ascl2, Atox1, Atp10a, Atp8b2, Axin2, B3galt2, Bambi,
Bcam, Boc, Bphl, C1qtnf2, C1qtnf3, Calcrl, Calhm5, Cav2, Cavin2, Ccdc3, Ccng1, Cct5, Cd24a, Cd320, Cd44, Cd81, Cd83, Cdc16, Cdk4, Cdk6, Chid1, Clns1a, Cmah, Cnn3, Cnpy2,
Col14a1, Col15a1, Col1a1, Col1a2, Col3a1, Col5a1, Col5a2, Col5a3, Col6a3, Col6a4, Csad, Cst3, Cttnbp2, Cyp2c69, Dach1, Dnaaf9, Dnajc10, Dock4, Dpt, Dusp12, Ears2, Efemp1, Eid1, Emid1, Eml1,
Enc1, Ephb3, Ephx1, Etv5, Fam3d, Fat2, Fbn1, Fcrl2, Fgf1, Fkbp9, Fmc1, Fndc5, Foxl1, Fzd10, Fzd2, Fzd7, Gabrp, Gart, Ggcx, Gid4, Glt8d1, Gm10275, Gm15459, Gm19065, Gm2a,
Gm4631, Gnai1, Gng10, Gorasp1, Greb1, Gsn, Gstm1, H2-Ea, Hacd4, Hcar1, Hdac2, Hes6, Hexb, Hsp90aa1, Ifi27, Ighv2-9, Igkv3-7, Igkv9-124, Igsf10, Il22ra2, Immp1l, Impdh2, Itpr1, Itpr2, Iyd,
Kazald1, Kdm1b, Kif12, L2hgdh, Lbh, Lfng, Lgals1, Lgals12, Lsr, Lyz2, Maged1, Maged2, Mkx, Mylip, Nedd4, Nherf2, Nnt, Nop10, Notch1, Npy4r, Nrp2, Nxpe2, Paics, Parp1, Pcdh18,
Pck2, Pex5l, Pgam1-ps2, Phb1, Pkhd1l1, Pkia, Pla2g4a, Plbd1, Pln, Pltp, Polr1a, Polr1b, Rbp7, Pomt2, Ppm1f, Ppp1r26, Prdx2, Prdx3, Prkar2b, Prlr, Prnp, Psmg2, Ptcd3, Ptch1, Ptpn13,
Ptpn14, Rab7b, Rabac1, Rassf9, Rcn1, Retsat, Rgmb, Rgs10, Rgs14, Rhbdl3, Rnase4, Rnf32, Rpl26, Rpl36, Rpl37, Rpl9, Rps18-ps6, Rps19, Rps27, Rps3a2, Rps7, Samd5, Cd36, Serpinh1, Sfrp1,
Shf, Shisa2, Siae, Sirpa, Six5, Slc16a7, Slc1a4, Smo, Smpx, Soat1, Sorbs2, Sord, Spsb4, St6galnac2, Stip1, Sult1a1, Sult1c2, Syt3, Tarbp1, Tbc1d4, Tead2, Tiam1, Tm4sf1, Tmed6, Tmem109,
Tmem123, Tmem35a, Tmem43, Tmem64, Tnfrsf19, Tpm1, Tppp3, Traf1, Trim28, Trim32, Trim47, Tspo, Ttc27, Ttc3, Twsg1, Uba52, Urod, Uros, Vgll4, Vim, Yae1d1, Zbtb38, Zfp354b, Zfp367, Zfp420
